# CPC006 SKMEL1 6H-tg101348-11.1

Organism: Homo sapiens
Source: Enrichr library LINCS L1000 Chem Pert
Set type: genes differentially expressed after treatment with a drug or compound
Resource: https://clue.io/

Up-regulated or higher (99):
ACTB, ADCY1, ADCY9, ADH5, AKAP13, ALDOB, API5, ASMTL, ASRGL1, ATP1A1, ATP2A3, BEX4, BMERB1, BRD3OS, BTBD3, C5, CAPN9, CCDC81, CCDC91, CCR1, CD7, CEP164, CNOT3, CNOT8, COCH,
COLGALT2, CRTC3, CRY2, CRYGB, CRYGC, CYP2C9, DCN, EI24, ELL2, ENTPD6, FBRS, GAPDH, GFI1, GLUL, GRN, H2BC8, HSD17B10, IFI44L, IGHM, IL22RA1, ITIH4, KLRC3, LHX1, LOXL2, LSM14A,
MAGOHB, MAIP1, MAP2K2, MARS1, MEIS3P1, MT1G, MTMR7, NAV2, NBR1, NCR3, NEUROG3, NPEPL1, NPM1, NPM3, NPRL3, NRG1, NUDT21, PATJ, PCDH7, PDE4DIP, PHC1, PIGF, PIN1, PKLR, PNP,
PPFIBP2, PPIA, PSG3, PTMA, RAB11FIP2, RASGRP2, RBM15B, REEP4, RPA1, RPL18, RREB1, SERPINB13, SOS2, SPPL2B, SPR, SYNE2, TAOK2, TATDN2, TFPI, TGM2, TNFRSF11B, UBR7, XBP1, ZXDB

Down-regulated or lower (87):
ABCC3, ACO2, ALX3, ANKRD36BP2, APBA2, ARSL, ARTN, ASCL3, ASMT, ATP2A3, ATP2B4, ATP5F1D, B3GALT1, BATF, BCAT1, BFSP1, BHMT2, BMP2K, BSPRY, C6orf62, CASKIN2, CAV2, CCL5, CCT8L2, CCZ1,
CD52, CDC42, CDK6, CDKN1C, CHMP6, CIB2, CORIN, CYLD, CYP1A1, DCAF8, DDX17, DLG1, DNAH6, DOCK6, DRD1, DSG2, EED, EHMT1, ERG, FGFR4, FLAD1, FN1, GABRA4, GAPDH, GCAT,
GH1, GNPDA1, GPRASP3, GRIP2, GZMK, HRC, HSPG2, HTR5A, IRF5, LAMB4, LDHC, MAP1LC3B, NMT1, NRG1, NRIP1, NUBP2, PCM1, PDGFRA, PGRMC1, PLEKHH3, PMM2, PTN, PTPRC, RFX5, SEC22B,
SEC63, SMNDC1, SNTB2, SPAG7, TBKBP1, TIMM9, TOP2A, USP14, XPNPEP2, YRDC, ZNF862, ZNF91
